CPC014 VCAP 24H-l-6307-10.0
Homo sapiens, Enrichr library LINCS L1000 Chem Pert

Set type: genes differentially expressed after treatment with a drug or compound
Resource: https://clue.io/

Up-regulated or higher (29):
HTR3A LMO4 NDUFA13 GADD45A LINC00472 CDC14A EDEM2 ARID5B ATP6V0E1 XBP1 CASP10 ALG12 SYK ITGB5 KCNK1 HCRTR2 CAPN10 AQP1 CRYZ AKT1 TNFRSF21 EHD1 OAT IPO7 PCLAF
CERS4 AKIRIN2-AS1 GTF2H2B EEF1E1

Down-regulated or lower (52):
ABHD2, ACSL5, ACVR1, ACVRL1, ADM, ADRB2, AGK, AKAP13, ARMC8, ASB1, ASB4, ATF7IP, ATG12, ATP6V0A1, BOP1, BTN3A1, CAMK2B, CCL5, CD320, CD79B, CD84, CD86, CDADC1, CHIC2, CTTN,
DACT1, DECR2, DEGS1, DNAJC4, DUSP4, G3BP2, GABRG2, GFI1B, GNAI2, GNAS, GPER1, GPR65, GRK3, KARS1, KIFBP, LSR, LYRM1, ME2, MYL9, OXCT1, RAI14, RETREG2, RRP8, STAT5B, TARBP1,
TIMM17B, ZC2HC1C
